# Transciptomic Smooth Hasmcs Baf60A GSE153448 1

Organism: Homo sapiens
Source: Enrichr library RNAseq Automatic GEO Signatures Human
Set type: genes differentially expressed between conditions of a GEO RNA-seq study

Up-regulated or higher (250):
SLC7A2, ILF3, SNRNP27, SMAD2, EEIG2, CASK, MT1JP, BNC2, EEF2K, SCAMP1, ZNF618, SETD7, POLR3E, ARL5B, BNIP3, PDPK1, MT1F, CHPF, SEPTIN5, GOLGA4, PPP1R14B, GSTM2, SS18L1, NATD1, LBH,
SPON2, AKAP8, TPI1, IL10RB, PGM3, NDUFA5, SLC39A9, ZNF644, PGM1, EDIL3, TMEM41A, SRPK2, KLHL9, POGLUT3, IL11RA, SUCLG1, ZFYVE9, RAB14, TMEM181, ANKRD50, YES1, RC3H2, MSRB3, ATP11C, IQGAP1,
TRIM2, POM121, PDK1, GPRC5A, TP53INP1, MGARP, DMPK, PIP4K2B, SGTA, HECA, EIF3F, APOL1, PIAS2, HIPK3, SLC36A1, ARL10, CPS1, SEC24B, PJA2, IRS2, RHOQ, CYB5R4, IL6ST, ERMP1, COL5A1,
SYNC, CAMLG, RCOR2, CAPRIN2, FAM162A, UCK1, G3BP2, PTPN9, MOGS, VPS26C, DAP3, DHX40, CASC3, GDI2, COL15A1, BASP1, SEC63, DOK6, INMT, SPTLC1, BMPER, MBTPS1, NDC1, ENO2, TMEM50B,
LMNB2, ABCC4, MAPK3, ELN, IPO11, CPZ, TOP1MT, SLC41A1, RHOB, FZD7, EMP2, CEMIP, ZFAND6, NEK7, HS6ST1, CTIF, RAB15, NDN, SLC71A1, RIT1, ZBED4, TK2, TMEM184B, METTL16, MLH1,
THG1L, EIF2S3, TMEM200A, DDX3Y, TUB, FAM135A, EGLN1, MPP2, HS2ST1, BLTP2, CNN2, ARNT2, SLC25A6, PPFIA4, GYS1, DRAM1, LUZP1, CS, OSGIN2, KPNA4, STX2, RASL10B, DIAPH3, MFSD6, MSMO1,
TRIB2, GDF11, CLASP1, PRRC2B, PPM1A, DNMT1, FGFRL1, LDHA, GPN1, KTI12, ALCAM, NANP, PGK1, PDLIM2, CNOT3, PANK3, PFKFB4, LOX, TGFBR1, SEMA4F, RBM15B, DISC1, THUMPD1, GLO1, GNB1,
THAP12, PTPN21, KHNYN, ATF2, HERPUD2, POM121C, USP38, NID1, PIGW, NACC2, DDX3X, VLDLR, USP15, FOXO3, OAZ2, RDX, NYNRIN, ANO10, SPEG, F2R, SAR1B, CA9, MED15, ZCCHC3, NTM,
MTMR1, ATRX, PKIB, LSM14A, NUDT15, CNIH4, MED28, IVNS1ABP, MUC1, KCTD15, FAR1, PDPR, SH3PXD2A, SLC14A1, PTAR1, PLXNB2, PYGB, XPR1, CLIC4, ZDHHC20, PAQR3, TLN1, KDM1A, GOPC, MTPN,
FABP3, PGRMC2, YWHAH, IQSEC1, RTF1, RAPH1, TUBB6, ANKZF1, TEAD1, FER1L4, PTPRF, AK4, FAM171B, LAMTOR3, QKI, ALDH9A1, ICMT, CDK14, HNRNPUL1, STARD4, MTMR6, STEAP3, NBPF3, PTBP3, BTRC

Down-regulated or lower (250):
ANKIB1 CETN3 RECQL EAF1 SNAP23 NAV3 CTSC NEU1 SPAST ENAH FYTTD1 ATXN1 ERO1A CCL5 UQCRB IFNGR1 CALU DUSP6 CNDP2 FLRT2 TRAPPC6B ANKRD28 PANX2 VPS52 CLDN1
GSTO1 OSTM1 KYNU NLK NECTIN3 ABCC1 VASN RAB21 TMED5 CD68 RNF14 HIPK2 H1-2 PTK2 PPP1R2 CCL8 UBALD2 ACOT13 COA4 NFAT5 ACTN4 ETS1 TMEM38B IFT46 CYP4V2
CXCL3 CDC50A CTSO SVIL WDR45B BIRC3 SEC23B MRS2 CD44 MFSD1 MTDH BTN3A3 UBL3 LEPROTL1 SPIRE1 ERAP1 MAP4K3 NECTIN2 BTN3A1 FYCO1 PTPRJ PCBP1 ACSL3 TMEM171 ST3GAL4
DHX58 TM9SF2 DNAJB11 OAF ST3GAL5 AVL9 TSNAX SLC43A3 CXCL5 NID2 FBXO32 TP53BP2 BTN3A2 GALC SLK RMND5A TNIP3 MESD MKLN1 SMARCD1 DNAJC3 NAA20 MANF CFAP20 ARSJ
CD82 ARHGAP24 SUCO PILRA SERPINB2 C1orf52 RAB28 LAPTM4A NOLC1 RRS1 SEMA3C FICD IL1RAP MRPL50P2 ZFP36L1 ELL2 NOTCH3 TAB3 ZMYND8 DCUN1D1 DDI2 LMBRD2 ERAP2 STOM GOLGA7
TCEAL8 CTSS TGFBR2 VAPA RP11-134F2.8 PDZRN3 MPZL1 COL4A1 AC090094.1 ATG3 RFC1 MGST3 SLU7 SNX9 OGFRL1 UXS1 MIA2 MPDZ FGD6 KIRREL1 TPP1 COXFA4L3 MGAT1 TNFAIP2 NRP1
WASHC4 MGST1 TAF2 ADGRL2 ITGAV CDKN2B CXCL11 SNX4 MCTP1 ANXA11 H2BC12L CHST11 MRPL34 EDEM2 PALMD ARFIP1 HLA-F AGPAT3 ABCA1 ATP6V1D SQOR PRDX1 TSPAN3 MMP14 LPP
AKR1C1 PIP5K1A CBX6 AOX1 EHF CD1D SEC11C COL4A5 NAALADL2 DDAH1 AK3 SLC7A1 ABI1 INIP GGT5 SIKE1 MIGA1 OTUD6B HMGN1 PRKAR2A CCL7 EMILIN2 NUFIP2 LMAN2L SLC16A4
RHBDF2 ADAM17 CXCL2 HEMK2 WIPI1 PDHX ZDHHC6 CYP1B1 ZC3H12C PSD3 ARPC2 PCDH9 EOGT MOB1A IFT57 TALDO1 CHMP2B ADPGK SLC6A6 MCL1 ACOT9 STEAP1 MORF4L2 LMLN IARS2
IREB2 NLN NR2F1 GRB2 IGFBP3 BMAL2 CTSL CDV3 KCNJ2 CCL2 DDX10 PDCD10 PLD1 SLC7A11 CARD16 MAP4K4 PRPF19 SERPINE1 MZT1 EREG ELMOD2 WWC2 EEIG1 ATP2B1 OST4

Study: GSE153448
